# Vortioxetine_NCI-H23

Organism: Homo sapiens
Source: Harmonizome dataset Tahoe Therapeutics Tahoe 100M Perturbation Atlas
Set type: drug perturbation
Association: gene-drug perturbation associations by differential expression of gene following drug perturbation
Measurement: gene expression by RNA-seq

Vortioxetine perturbation in NCI-H23 cell line (Tahoe Therapeutics)

Increased expression (100):
AKAP12 HSP90AB1 TXNRD1 GRAMD1B EEF2 KPNA4 ERRFI1 MKI67 POTEF PTMA KRT18 TPM3 THSD4 SLC2A3 TOP2A LOC112694756 PCBP2 RPL3 BRD2 MYH9 NCAPD2 IPO7 PDE4D DOCK5 SET
RPL4 SLC38A2 HSPA8 CLTC TM4SF1 SFPQ ANP32E CSDE1 EIF2AK2 PTMS PABPC1 YWHAG MARCHF4 PHLDB2 HNRNPA1 SLC4A7 ACTN1 PKM DNAJA1 PNPT1 TCIM DCAF8 CALM2 CDK17 PTPN12
TFPI2 STMN1 MACF1 SYNE2 ENO1 STAT1 PLEC VIM DDX5 KTN1 HDGF RTN4 SNRNP200 PPP3CA NFKBIA LOC102724023 MAP3K14 POLR2B TPM2 DDAH1 ETS1 KIF4A MSN STC1 LATS2
HNRNPK ITGA2 PGK1 H1-4 MAP3K20 PHLDA1 MSH6 HSPD1 SIPA1L1 PRKDC IGF1R CENPF HNRNPU EIF4G2 CALD1 SRGAP1 SRSF5 ITPRID2 EGR1 DCBLD2 PDE10A CCT4 ITGB1 SMURF2 NUMA1

Decreased expression (100):
GAPDH HSPA5 HSP90B1 TAS2R14 PRELID2 ITPR2 AGAP1 BBX ERO1A GFPT1 COPA YBX3 KCNMA1 RPLP1 AEBP2 LMAN1 PCLO RPL23 HELZ RBM39 NUFIP2 KDM5B ZCCHC7 RAB1A RPS8
HDAC8 GNAS CAMTA1 DTNB GBE1 NDRG1 ARID4B TAF1D TMEM165 TUT4 PHF21A ARHGEF10 TMEM263 KDM3A TANC2 TBC1D22A PARD3 ATXN1 CALR DDIT3 RPL35A SCFD1 SETD5 PREPL UBE2H
CAPZA1 GOLGA4 STYK1 WSB1 ETNK1 ARFGEF2 MARCHF6 TULP3 NF1 TPT1 INTS6 RERE RPS24 RYK TRA2A PYGL ASH1L NPAS2 PPP6R3 ZMYND8 SEC24D CANX ZKSCAN1 PNISR RABGEF1
COPB1 HNRNPH1 HBP1 RRBP1 PIK3CB DIAPH2 ZNF207 METTL15 KCNQ5 COPB2 ERC1 ARB2A P4HB TNRC6B HM13 ZBTB20 RPL34 GPR75-ASB3 UVRAG HYOU1 AP3B1 RACK1 BIRC6 LRRC23 ASCC3
